# Microglia Genes Up-Regulated After Activation PMID15579277

Organism: Homo sapiens
Source: Enrichr library HDSigDB Human 2021
Set type: gene signatures collected for Huntington's disease research
Resource: https://www.hdinhd.org/

Genes (896):
CD14, METTL3, MAP1B, CCL4L1, RFPL4A, ALOX15, SMAD1, ENPP2, COMP, CACNA1G, PSG4, OVOL3, ABCA1, RASGRP3, ENPP1, COX6B1, CDK16, UGT2B11, SNAPC2, CD4, FGFR2, ENO3, BMPR2, ADTRP, MVK,
MAGEA8, SPIB, SIX1, CTNNB1, MCCC2, GBP1, F13A1, F2R, CD69, SST, MAGEA10, PAK5, AGFG1, GLB1L2, ARHGEF1, TAB2, BCL2L2, INSL3, GFAP, TUSC3, ERCC8, SLA, NMNAT2, ADGRE2, PTH,
CAV2, LAS1L, MAGEA3, LHB, IFNA16, PSG1, DAZ4, MED24, CAMK1, MMP9, ASB4, CEACAM5, FGF8, GATA1, LPAR1, SGPL1, MCM3, RFPL3, CACNG3, CXCL1, FPR3, GLMN, NAIP, AKR1C3, EIF2A,
ATRN, RHOB, H1-3, BTG4, SRC, COL4A6, EPHA5, ROS1, RNASE2, CITED1, LRCH4, PPP1CB, GPR65, PABPN1, THRB, DFFA, PAPSS2, STAB1, IQCJ-SCHIP1, IL12RB1, ELK1, PAPPA, MAPT, GRM1, GK2,
CXCL6, PCBP4, CLN5, TRO, CORO1A, WNT5A, UBE2D2, WDR73, CEMIP, ETS2, SRD5A1, TRIM3, MKNK2, PTPN7, SFPQ, MELTF, BCL10, CCL22, MYL4, PRDM2, CALM3, MAGEA1, ERF, ALDH4A1, GCGR,
UNC13A, PKMYT1, UGT2B15, HEG1, BRD4, FZR1, SORL1, NFAT5, PFDN1, IL17RA, ARID5A, COL1A2, ABCC6, PTPRJ, STK4, CRY2, ZBED4, RUNX1, HNF1B, E2F4, ASCL1, SLC39A8, CD40LG, TK1, BID,
CGB2, KIF5B, CRIM1, CD163, KLF1, PRP4K, P2RY6, TSPYL2, TIMP3, PLAUR, CD44, MYB, CASK, CDK14, MAGEA9B, CH25H, CXCL12, FOXC1, MYLK, GNAZ, FSCN2, MYL3, IL33, FSTL3, FLT3LG,
OLR1, SLC11A1, CGGBP1, ZNF428, PAX3, TMEM47, PLA2G4A, SRGAP3, PDE4A, CXCL5, PDPN, POLA2, TNFRSF8, CDC42, CYRIA, VHL, IHH, STK17B, DDX51, LTB, CDC5L, RBM25, CALD1, HOXD9, SRPX2,
LAMB1, MYBL1, UGT2B4, UBE2S, GH1, MAOA, IL11, RUVBL1, RHOBTB3, PPP2R1B, HES2, ACHE, PDK1, MEGF9, JAK3, DUSP4, MAGEA9, CFHR1, BRME1, PTPRO, TLE1, SAMD14, RAB5A, MMP7, AKR1C2,
EML1, FOLR2, BCL2L1, ZNF3, AOAH, JUNB, BNIP3, NECAB3, MRC1, GBX1, CR1, IQSEC3, PRSS3P2, VEGFA, S100A4, SLCO2B1, RFTN1, ZMYND11, ITGA9, THBS4, PRKD3, TNFSF13, HIF1A, RRN3P2, ABCB4,
LY75, IFNA10, CGB7, IFNA17, RNASE3, PDGFRA, PRPF4, IRF8, FGL2, TOX3, PITPNB, LAIR1, CLCNKA, FILIP1L, MAX, PECAM1, RGS2, PLPP3, TCL1B, DUSP5, SPR, RAB33A, NTRK3, PHLDA2, DNAJC3,
CYP4A11, MFGE8, SOD2, L3MBTL1, CD302, H2BC6, CLDN9, SMARCD1, KRT15, ERBB3, ARF6, COL13A1, MAGEA6, FAT1, REPS2, S100A9, GAP43, PIP, CSF1R, NLRP3, CLCN2, CLCN3, PAX2, UGT2B28, CALM2,
TXNIP, SRP19, ZFP36, DAZ2, SSTR3, IGHG3, H2BC10, IFNA8, CAV1, PIK3R3, MET, PRRC2B, ZFR2, PSG6, CYLD, CIT, SVIL, EIF4G3, CCL2, RGP1, GPX2, H2BC13, CAMK2G, TIAM1, CEACAM7,
SLC15A1, RACK1, ADGRE5, RPA3, FN1, LRP4, JMJD6, COL17A1, PRKAB2, TRH, GTF2A1, NR1D2, S1PR1, H2BC5, CHGB, ELOA, TCF7L2, SRPK2, FRAT2, ID1, UGT2B10, TLR5, PTPRZ1, RBPMS, TPM2,
NFIB, DKK1, CXCL3, TRAF2, BOP1, RHOBTB1, SERPINB8, IFNA14, VDR, SERPINE1, ADH1A, NOTCH4, TMBIM6, MST1L, MECOM, ADH1B, PPP2R3A, PSG3, CDH11, PTX3, IGFBP5, PPP1R8, ALOX5AP, SP100, FCGR2A,
SCG5, BUB1, TNFSF12-TNFSF13, TMED7, GPX3, SCAPER, SEPHS1, FMOD, RXRA, CEP170, DSC2, CCL20, LAIR2, DRG1, EVI2A, TNNI3, MT2A, QSOX1, IGLL5, KCNS1, SUPT6H, ARHGAP29, CNNM2, DHFR, DPYSL3,
F3, GFRA2, PCGF1, S100B, PGAP2, MAGEA2, MT1X, ESRRG, ASXL3, RAB6A, HK2, IFNA4, DHFR2, IL7R, DLX2, PRPF6, KMT2D, SBF1, GNAO1, SEPTIN11, GCH1, HMMR, SCRIB, ARR3, B4GALT5,
GDPD5, PNN, LYN, GNA13, TNFSF12, NFATC4, CDH2, C1S, FGF4, H2AC4, RND2, HSP90AB1, ATP2B4, AOC2, PFN2, IGF1, MAGEA12, GABRA6, ITM2B, MGAM, LAMP3, RPE65, BAZ2A, REL, ITPR3,
EIF4A3, IGHG4, MPDU1, RAB6D, PTGER3, TGM2, RAB31, RPL39, VPS4B, PDZRN3, MYO1B, ZSWIM8, NSL1, DECR1, CCN1, H2AC8, THBD, CELA3A, SDC2, CEACAM1, BRCA1, NPTX1, TMED7-TICAM2, ALDH1A2, SGCE,
GRPEL1, FKBP1A, OSGEP, ZNF24, MAGEA2B, TRAM2, TPM1, PRRC1, SH3GL1, TCOF1, CCR2, UBE2D3, HK3, CR1L, DAZ1, TJP3, PSG9, VPS72, HES1, CLPS, PRKACA, FOS, RB1, MLH1, BOLA2,
CRYAB, ITGB7, TIMP1, H2BC21, MRNIP, TGFBI, PLTP, SURF2, DHCR24, PHF20, MAGI1, IGHG2, TMPRSS15, H2BC7, SKIL, NCF4, GRB2, S100A8, SATB1, HTR4, ARHGAP5, FMNL1, SNX29, ITGB3, RFPL4AL1,
ARID1A, MBOAT7, COMMD4, PDE6A, BRCA2, PTOV1, EFNA5, IGFBP3, MERTK, NOP16, GPR68, PPARA, FCMR, AAK1, NFIC, CSH2, SLC16A3, CCND1, CREM, CSH1, COL2A1, PDK3, HYAL3, CCL8, IFNA5,
ATN1, MPO, LRRC41, FOLH1, CD247, CBX2, FABP1, IL10RA, AAMP, NPHS1, MAP3K8, EIF4EBP1, JTB, SFI1, MFAP3, ST8SIA4, GDI2, AKR1C4, INTS9, KRT20, CARD10, HSP90AB3P, IRF4, FBP2, SCG2,
MLLT11, DNASE1L3, ERGIC3, TFRC, TRPV6, SOCS1, ALOX5, MEP1A, IL1B, SSBP1, CSF2RA, FADS1, DENND2B, MST1, CCL4L2, FUBP1, THBS2, ACKR5, PRSS2, DAZ3, UGT2B7, SIPA1L1, FPR2, SMAD7, FCGR2B,
IFI35, MPZL1, MYO7A, CMC4, IFNA21, PHTF2, ART3, THBS1, GIMAP5, CFLAR, GLRX3, NID2, PTPN2, DUSP9, RER1, HUWE1, PTPN1, NRTN, WT1, RFPL2, PROCR, RAMP1, IGHG1, SMO, C4B,
IFNA1, PSEN1, ITGBL1, PLS3, FCGR3B, HOXA4, LY75-CD302, MMP12, ZIC3, PSG8, PTGS2, H1-0, TNC, CDC14A, SLC8A1, IFT54, IGFBP4, TFEB, SUOX, GUCA2A, RAG1, WEE1, PIM1, GABPB1, CENPX,
CELA3B, SRGN, ANPEP, HSPG2, FKBP1C, TRIB2, TAL1, DGKG, ELAC2, MALT1, HESX1, ELAVL4, HMOX1, TP53I11, GPT, GABRB1, CHN2, RAPSN, RRP12, IFNA13, FOLR3, PTPRS, COX20, PCNX1, PTEN,
FURIN, RGS16, SCHIP1, TCTN3, OR2B6, ZKSCAN5, PSKH1, EIF4G1, H2BC11, KYNU, IL6, DYNC1LI2, PLSCR1, DCX, CGB5, HLA-DQB2, EPB41L3, HBEGF, KLF11, SLC1A2, OTC, AGR2, GM2A, EPHX2, GBP3,
DCAF7, ARMC6, OLFML2B, AKR1C1, FARS2, ARHGAP8, AMOT, ABCC3, CYP4A22, ARID5B, ACSL4, PRSS3, MIOS, ACVR2B, FBLN2, RFPL1, GNS, SLC5A3, CACNA2D1, C4A, RPP40, FCGR2C, TTLL1, FLNC, ZNF516,
PDE4B, CGB3, CCL17, EFNB1, EMP1, IRS2, RFC5, KRT7, CFH, SAP25, PLEC, RNF126, PSG7, CNR1, FCGR3A, KLHDC3, FOLH1B, SAT1, IGHD, NCAN, DENND4A, IL3RA, IL1RN, P2RY14, HMX1,
GEM, SRSF10, ALG3, CGB8, YIPF2, RAD23A, FLT1, RUNX3, CCN2, CLK2, CEP170B, BMP6, SPINK5, IGLL1, CFI, AGPAT1, SNRPC, HLA-DQB1, ZNF787, ADH1C, TYR, CCL7, NFRKB, NR4A3, PHLDA1,
AGER, LDHA, CASR, MAGEA11, NOAZFP, CASP9, INHBA, SERPINA1, CCL21, FKBP4, H1-2, CXCL2, CRX, CLIC5, C4B_2, CDK8, RNASE1, CALM1, ID3, RAB6C, PRODH, VAPB, CACNB2, ABCB8, CEBPD,
OAS1, LMAN1, CNP, IDO1, DUSP1, IGHM, BOLA2B, CDKL1, MAGEA4, RRN3, CNGB1, ABCA2, MAP1A, GBP2, PTAFR, LY6G6C, APEX1, SLC31A2, NPHP1, WWTR1, RGR, POU2AF1, SLC25A40, GH2, NDEL1,
DDX3X, ETV5, MRPL28, PPEF2, DLG5, ADNP2, CDS1, DENND3, STARD5, LECT2, CEACAM6, CEP43, TLR2, RTN1, RAE1, ELK4, H2BC8, BUD23, ENTPD5, IFNA7, RNASE6, SNX29P2, MUC5B, IFNA6, MS4A2,
CD80, KCNJ15, TBCD, DRC3, RAB35, INPP4A, PVALB, CCL4, ITGAV, CFHR2, CGB1, SKAP2, SERPINA7, GAS6, DXO, VIPR2, TGFA, HTR7, DAZL, IER3, NT5E, H2BC4, PRSS1, TYMP, CHEK2,
ERC2, CLCNKB, CMAHP, SERPINE2, UGT2B17, DDN, VAMP5, PTPN22, PLOD2, CALR, IL1RAP, CCL1, AKAP10, CTSW, ARL4C, RSAD2, ZCCHC24, IFNA2, CSHL1, ALK, UPK1A

Study: PMID:15579277
